Gene list: CPC019 HA1E 6H-BRD-K46692335-10.0
Species: Homo sapiens
Database: Enrichr library LINCS L1000 Chem Pert
Set type: genes differentially expressed after treatment with a drug or compound
Resource: https://clue.io/

Up-regulated or higher (52):
CNDP2, GRIK1, HBB, EID1, CAPN1, FEV, ACHE, ALOX5AP, CTF1, ZNF839, CRB1, UTP25, GFPT1, ITCH, CGREF1, BBS7, ZP2, OR3A3, IGHM, KRT10, API5, ABI2, NRF1, CCNH, ISL1,
BBX, C5, NOTCH1, ZNF862, GPD2, ENTREP3, HNRNPH2, RFC2, CEP164, MARS1, EHD2, APOE, MNAT1, GNAI3, RAB11FIP2, SPINK1, DEFB1, EIF5A, BTF3, DENR, BMP3, CYP4F11, CD33, LSM14A, ZNRF4,
CASKIN2, PPP1R17

Down-regulated or lower (23):
AKR1A1, ATP2B1, BCAT1, CTNNA1, ELOVL6, GLP1R, GP9, HACL2, HMGA2, HNF4A, HTR5A, IDS, ITSN1, KAZALD1, KCNK5, KDELR2, KRT8P12, MAP7D1, MARF1, MPP3, MSX1, PDGFRL, PRPF18
